# CPC005 MCF7 24H-cgs 15943-10.0

Organism: Homo sapiens
Source: Enrichr library LINCS L1000 Chem Pert
Set type: genes differentially expressed after treatment with a drug or compound
Resource: https://clue.io/

Up-regulated or higher (57):
AASS ADRA1A ALDOB AMDHD2 APEH ARHGAP28 ARPC2 ATP6V1E1 B3GALT1 BGN BHLHE40 BNC2 C6orf62 CACFD1 CACNA1I CACNG4 CACNG5 CCR9 CHRNG CLN3 COBL COLGALT2 CPNE6 DDX18 DIAPH2-AS1
DTNA ELAC2 EP300 EPHA3 FOXC2 GAPDH GAS2 GATA1 GMPPA GPC1 HAVCR1 HNF4G HOMER2 HOXD11 IL21R KCNA3 KCNA6 KCND3 KIRREL1 LOC100170939 MAP2K4 MBNL1 METTL4 NOC2L PKP3
PTK2B REEP5 RPAP1 SH3BP5 SMC1A SPACA9 ZNF148

Down-regulated or lower (43):
STX4, WIPF2, CYP1A1, DPT, ANAPC5, RETREG2, TGFBR2, PDE4DIP, OXCT1, AFF1, TOR1A, KIFBP, ANKHD1, NUBP2, SMC4, HNRNPL, GAS7, SUGCT, KLF3-AS1, COA1, CCDC40, CLCNKB, GNB5, ADRB2, NET1,
LDHC, INHBE, FXYD3, CDC14B, CLEC5A, PHC1, CDHR5, LAMP1, CCND2, LSM14A, FTSJ1, WDR83OS, IKBKB, CPSF7, ST3GAL5, MNAT1, ARL1, TM4SF1
